Gene list: BRD-K86492010_-666_HEPG2_6.0_h_10.0_um
Species: Homo sapiens
Database: Harmonizome dataset LINCS L1000 CMAP Signatures of Differentially Expressed Genes for Small Molecules
Set type: small molecule perturbation
Association: gene-small molecule associations by differential expression of gene following small molecule perturbation
Measurement: gene expression by L1000 assay

Increased expression (48):
LRP12, PKP2, ATP1A2, ICAM1, APBB2, PPP1R13B, VWF, CD9, SQSTM1, SPARCL1, TMEM176B, LAMB3, MATN2, PNMA2, TLE1, WARS1, F2RL1, KCNK12, MT1X, 1060P11.3, GSDME, PRKCI, SERPINE1, RBP1, SOD2,
HBB, FBXO11, MPPED2, TUBB2B, MSLN, CPE, DEPP1, XIST, SNX7, CORO1A, CD93, MAP1B, BTG2, SCGB2A1, ATF3, HES1, G0S2, MMP2, TFPI2, TCEAL2, SCG5, SFRP4, DDIT4

Decreased expression (44):
ACSL1, ADAMTS1, AMD1, ARL6IP5, B3GNT1, BASP1, BCLAF1, CLU, CTSC, CXCL12, CYFIP2, CYP51A1, DDX3Y, DEFB1, DHCR24, EBP, ERG28, FBLN5, FGF13, GZMB, HMGCS1, IDI1, IFI44L, IKZF1, KIF20A,
KRT10, LSS, MAMLD1, ME1, MSMO1, PIP4K2A, PXMP2, S100A7, SC5D, SELL, SKP2, SLC1A1, SLC27A2, SORD, STAT1, TARP, TFF1, TGFBR3, TLR4
